# LY2090314_NCI-H661

Organism: Homo sapiens
Source: Harmonizome dataset Tahoe Therapeutics Tahoe 100M Perturbation Atlas
Set type: drug perturbation
Association: gene-drug perturbation associations by differential expression of gene following drug perturbation
Measurement: gene expression by RNA-seq

LY2090314 perturbation in NCI-H661 cell line (Tahoe Therapeutics)

Increased expression (100):
- IMMP2L (inner mitochondrial membrane peptidase subunit 2)
- ZNF292 (zinc finger protein 292)
- FNDC3B (fibronectin type III domain containing 3B)
- CTNNA2 (catenin alpha 2)
- HDAC9 (histone deacetylase 9)
- PHIP (PHIP subunit of CUL4-Ring ligase complex)
- DST (dystonin)
- AKAP9 (A-kinase anchoring protein 9)
- HCN1 (hyperpolarization activated cyclic nucleotide gated potassium channel 1)
- NFKBIA (NFKB inhibitor alpha)
- FBXO11 (F-box protein 11)
- KMT2C (lysine methyltransferase 2C)
- LYST (lysosomal trafficking regulator)
- SPAG9 (sperm associated antigen 9)
- BIRC6 (baculoviral IAP repeat containing 6)
- CTNNA3 (catenin alpha 3)
- ZFAND3 (zinc finger AN1-type containing 3)
- SRP54 (signal recognition particle 54)
- TENM3 (teneurin transmembrane protein 3)
- P4HA1 (prolyl 4-hydroxylase subunit alpha 1)
- PPP1R12A (protein phosphatase 1 regulatory subunit 12A)
- CADM2 (cell adhesion molecule 2)
- GALNTL6 (polypeptide N-acetylgalactosaminyltransferase like 6)
- PGK1 (phosphoglycerate kinase 1)
- ARID2 (AT-rich interaction domain 2)
- PCBP2 (poly(rC) binding protein 2)
- JMJD1C (jumonji domain containing 1C)
- ERBB4 (erb-b2 receptor tyrosine kinase 4)
- CDH10 (cadherin 10)
- PLPP1 (phospholipid phosphatase 1)
- PDIA6 (protein disulfide isomerase family A member 6)
- LAMC1 (laminin subunit gamma 1)
- NEBL (nebulette)
- IGF2BP3 (insulin like growth factor 2 mRNA binding protein 3)
- SEMA3E (semaphorin 3E)
- PDS5A (PDS5 cohesin associated factor A)
- ADGRL3 (adhesion G protein-coupled receptor L3)
- VMP1 (vacuole membrane protein 1)
- NBEAL1 (neurobeachin like 1)
- SYT1 (synaptotagmin 1)
- SCAF11 (SR-related CTD associated factor 11)
- PPP4R1 (protein phosphatase 4 regulatory subunit 1)
- PARD3B (par-3 family cell polarity regulator beta)
- HERC4 (HECT and RLD domain containing E3 ubiquitin protein ligase 4)
- ADGRL2 (adhesion G protein-coupled receptor L2)
- KDM2A (lysine demethylase 2A)
- SEMA3C (semaphorin 3C)
- SETD5 (SET domain containing 5)
- USP34 (ubiquitin specific peptidase 34)
- FBXL17 (F-box and leucine rich repeat protein 17)
- RAPGEF2 (Rap guanine nucleotide exchange factor 2)
- COL11A1 (collagen type XI alpha 1 chain)
- LUC7L3 (LUC7 like 3 pre-mRNA splicing factor)
- SIK3 (SIK family kinase 3)
- TSC22D2 (TSC22 domain family member 2)
- RERE (arginine-glutamic acid dipeptide repeats)
- STRN3 (striatin 3)
- AGO3 (argonaute RISC catalytic component 3)
- SF3B1 (splicing factor 3b subunit 1)
- ZDBF2 (zinc finger DBF-type containing 2)
- RAB7A (RAB7A, member RAS oncogene family)
- APLP2 (amyloid beta precursor like protein 2)
- NUMB (NUMB endocytic adaptor protein)
- SMURF2 (SMAD specific E3 ubiquitin protein ligase 2)
- PICALM (phosphatidylinositol binding clathrin assembly protein)
- BCAS3 (BCAS3 microtubule associated cell migration factor)
- BRAF (B-Raf proto-oncogene, serine/threonine kinase)
- PNISR (PNN interacting serine and arginine rich protein)
- PGAP1 (post-GPI attachment to proteins inositol deacylase 1)
- TAOK1 (TAO kinase 1)
- ITGAV (integrin subunit alpha V)
- SLC38A9 (solute carrier family 38 member 9)
- PTPN12 (protein tyrosine phosphatase non-receptor type 12)
- COG5 (component of oligomeric golgi complex 5)
- UBE3C (ubiquitin protein ligase E3C)
- GPBP1 (GC-rich promoter binding protein 1)
- HIVEP2 (HIVEP zinc finger 2)
- SLK (STE20 like kinase)
- ANKRD12 (ankyrin repeat domain 12)
- PLEKHG1 (pleckstrin homology and RhoGEF domain containing G1)
- N4BP2L2 (NEDD4 binding protein 2 like 2)
- ARHGAP21 (Rho GTPase activating protein 21)
- RNF13 (ring finger protein 13)
- R3HDM1 (R3H domain containing 1)
- ARB2A (ARB2 cotranscriptional regulator A)
- VPS13B (vacuolar protein sorting 13 homolog B)
- NRIP1 (nuclear receptor interacting protein 1)
- PCDH18 (protocadherin 18)
- SMYD3 (SET and MYND domain containing 3)
- ZNF207 (zinc finger protein 207)
- KTN1 (kinectin 1)
- SERINC3 (serine incorporator 3)
- SCD (stearoyl-CoA desaturase)
- MB21D2 (Mab-21 domain containing 2)
- ZFP36L1 (ZFP36 like 1 zinc finger CCCH-type)
- DNAJC1 (DnaJ heat shock protein family (Hsp40) member C1)
- ANKIB1 (ankyrin repeat and IBR domain containing 1)
- KLHL5 (kelch like family member 5)
- FAM168A (family with sequence similarity 168 member A)
- LATS2 (large tumor suppressor kinase 2)

Decreased expression (100):
- HSP90AA1 (heat shock protein 90 alpha family class A member 1)
- VIM (vimentin)
- ACTG1 (actin gamma 1)
- RPLP1 (ribosomal protein lateral stalk subunit P1)
- GAPDH (glyceraldehyde-3-phosphate dehydrogenase)
- HSP90AB1 (heat shock protein 90 alpha family class B member 1)
- MKI67 (marker of proliferation Ki-67)
- RPS8 (ribosomal protein S8)
- TMSB10 (thymosin beta 10)
- HSPA5 (heat shock protein family A (Hsp70) member 5)
- GNAS (GNAS complex locus)
- TMSB4X (thymosin beta 4 X-linked)
- HNRNPA2B1 (heterogeneous nuclear ribonucleoprotein A2/B1)
- NUCKS1 (nuclear casein kinase and cyclin dependent kinase substrate 1)
- SRP72 (signal recognition particle 72)
- HNRNPU (heterogeneous nuclear ribonucleoprotein U)
- HMGB2 (high mobility group box 2)
- HSPD1 (heat shock protein family D (Hsp60) member 1)
- RPS16 (ribosomal protein S16)
- CENPF (centromere protein F)
- RPL11 (ribosomal protein L11)
- ACTN4 (actinin alpha 4)
- RPS21 (ribosomal protein S21)
- HNRNPH1 (heterogeneous nuclear ribonucleoprotein H1)
- HMGB1 (high mobility group box 1)
- MYL12B (myosin light chain 12B)
- MARCKS (myristoylated alanine rich protein kinase C substrate)
- AFF4 (ALF transcription elongation factor 4)
- YWHAB (tyrosine 3-monooxygenase/tryptophan 5-monooxygenase activation protein beta)
- RPS19 (ribosomal protein S19)
- BAZ1A (bromodomain adjacent to zinc finger domain 1A)
- DEK (DEK proto-oncogene)
- CALM2 (calmodulin 2)
- RPS12 (ribosomal protein S12)
- YWHAZ (tyrosine 3-monooxygenase/tryptophan 5-monooxygenase activation protein zeta)
- PTMA (prothymosin alpha)
- S100A10 (S100 calcium binding protein A10)
- RPL38 (ribosomal protein L38)
- RPLP2 (ribosomal protein lateral stalk subunit P2)
- CAVIN1 (caveolae associated protein 1)
- SFRP4 (secreted frizzled related protein 4)
- IRF2BP2 (interferon regulatory factor 2 binding protein 2)
- HSP90B1 (heat shock protein 90 beta family member 1)
- RACK1 (receptor for activated C kinase 1)
- CNRIP1 (cannabinoid receptor interacting protein 1)
- YBX1 (Y-box binding protein 1)
- RPS10 (ribosomal protein S10)
- RPLP0 (ribosomal protein lateral stalk subunit P0)
- FOXP2 (forkhead box P2)
- FNBP1L (formin binding protein 1 like)
- RPS6 (ribosomal protein S6)
- HSPH1 (heat shock protein family H (Hsp110) member 1)
- RPL19 (ribosomal protein L19)
- TPT1 (tumor protein, translationally-controlled 1)
- SERF2 (small EDRK-rich factor 2)
- STAG2 (STAG2 cohesin complex component)
- EIF4G2 (eukaryotic translation initiation factor 4 gamma 2)
- RPL34 (ribosomal protein L34)
- HNRNPUL1 (heterogeneous nuclear ribonucleoprotein U like 1)
- RAD21 (RAD21 cohesin complex component)
- TPR (translocated promoter region, nuclear basket protein)
- TOP1 (DNA topoisomerase I)
- ARL6IP1 (ARL6 interacting reticulophagy regulator 1)
- PUM1 (pumilio RNA binding family member 1)
- RPL12 (ribosomal protein L12)
- KIF4A (kinesin family member 4A)
- NALF1 (NALCN channel auxiliary factor 1)
- HDAC2 (histone deacetylase 2)
- RLF (RLF zinc finger)
- PCDH9 (protocadherin 9)
- RPS3 (ribosomal protein S3)
- SLC16A1 (solute carrier family 16 member 1)
- KNL1 (kinetochore scaffold 1)
- RPS15 (ribosomal protein S15)
- USP1 (ubiquitin specific peptidase 1)
- PRDX1 (peroxiredoxin 1)
- RPL30 (ribosomal protein L30)
- RPL4 (ribosomal protein L4)
- FTL (ferritin light chain)
- CSE1L (chromosome segregation 1 like)
- RPL35A (ribosomal protein L35a)
- CDH19 (cadherin 19)
- PSMA7 (proteasome 20S subunit alpha 7)
- NAP1L1 (nucleosome assembly protein 1 like 1)
- CCNA2 (cyclin A2)
- MATR3 (matrin 3)
- ATP5F1E (ATP synthase F1 subunit epsilon)
- THBS1 (thrombospondin 1)
- RPL36 (ribosomal protein L36)
- SGO2 (shugoshin 2)
- RPS27 (ribosomal protein S27)
- MAP1LC3B (microtubule associated protein 1 light chain 3 beta)
- RPS28 (ribosomal protein S28)
- YARS1 (tyrosyl-tRNA synthetase 1)
- RPL9 (ribosomal protein L9)
- ANLN (anillin, actin binding protein)
- RBMS3 (RNA binding motif single stranded interacting protein 3)
- RPL27A (ribosomal protein L27a)
- SRSF11 (serine and arginine rich splicing factor 11)
- PARK7 (Parkinsonism associated deglycase)
